Organism: Homo sapiens
Source: Enrichr library TF Perturbations Followed by Expression
Set type: genes differentially expressed after knockdown, knockout, mutation or overexpression of the named gene
Resource: http://www.ncbi.nlm.nih.gov/geo/

Up-regulated or higher (227):
HSPA8, YOD1, EWSR1, KIF23, TUBA1B, DKC1, STARD7, TXLNA, HNRNPAB, ASPM, NUP50, AHSA1, TCOF1, PA2G4, CDV3, TOMM22, HNRNPU, WNK1, ARHGAP11A, HCFC1, TMED2, PTBP1, PSMD11, MTA2, MYBBP1A,
KPNA4, CCT6A, ENO1, SERBP1, KPNA2, TRIM28, KPNB1, CCDC86, CNOT7, ARL6IP1, SET, EIF4G2, PTGES3, DESI2, ENAH, RANBP1, BZW1, CKAP5, PLCG2, BUB1, LPGAT1, TUBB4B, CCT2, UBE2S, QSER1,
CENPF, KMT2C, CDC20, NUCLEOLIN, SYNCRIP, BRD2, SAFB, DNAJB1, HUWE1, TXNDC5, UBB, WDR74, PPIB, PRPF8, FKBP4, ANLN, RRP12, RPS3A, NAA15, HMGN2, ADI1, G3BP2, TIMCC, NPLOC4, USP7,
FAF1, YWHAG, IPO4, ILF3, PABPC4, TNPO1, DNAJA1, USP24, ECPAS, ZNF354B, ZNF326, HSPA1B, SMG5, EIF5A, PPEF2, FUS, ACTG1, ALKBH5, DYNLL1, MAGED2, CHORDC1, EIF4G1, RMRP, PLLP, ARHGAP5,
PSME3, NRSN1, KIF20A, RBM3, RPL7L1, UTP20, H3-3B, GTF2I, UBE2C, IRAK1, SNRPB, DAZAP1, HSPA9, RANGAP1, MRFAP1, MAZ, CCT3, C1QBP, KIF5B, SLC25A21, PLK1, KNL1, HSPD1, FLNA, G3BP1,
CDK12, VCP, PSMC3, CCNB1, CCT4, OAZ1, CHD4, PSMA4, TCP1, USP22, TUBB2A, HIPK2, HSPE1, MACROH2A1, ADSL, PRRC2B, HSPH1, SRSF6, EIF5, SMG1, RPL36, ABCE1, CCT7, DFFA, IGF2BP1,
GATAD2A, NUFIP2, SFPQ, SQSTM1, SON, HSPA4, PYGL, LRRC59, MTRNR2L1, RBM8A, NOL9, BCLAF1, BIRC5, ACTB, NPM1, HSP90AB1, RCC2, CBX6, TPX2, H2AZ1, EBNA1BP2, CDC27, TTLL12, UHMK1, DICER1,
CSNK1E, MT-ND2, RPS17, RAN, NGRN, DNAJB6, HNRNPK, HNRNPM, TRRAP, NOP14, DHX37, EIF4A1, SZRD1, U2AF2, UBTF, YWHAZ, TOP2A, SRSF1, NUDC, DEPDC1, STIP1, SMC4, DHX9, TMBIM6, TMEM33,
RPL23A, RPL35, SRRM2, PRRC2C, CCT5, HSP90AA1, PSMD12, PSMD1, RPL39, XRCC6, YWHAE, UBR4, RPL8, HNRNPH1, LARP1, TOR1AIP2, HEATR1, MKI67, SPEN, PRRC2A, TAGLN2, MTRNR2L12, HMGB1, PANK3, AGO2,
TUBA1C, HECTD1

Down-regulated or lower (372):
CEP170, MT-CO3, XPOT, H4C14, H4C11, SLC25A6, HMGA1, NOLC1, H1-0, TALDO1, DHTKD1, H3C13, SKIC3, H3C2, RPS3, H2BC5, PGK1, CS, PRP4K, H3C10, HSP90B1, MCM4, MTHFD2, MDH2, IVNS1ABP,
H3-3A, SLC39A10, USO1, DZIP3, TIMELESS, H2AC7, ISYNA1, EIF3E, IARS1, GAPDH, ATP5F1A, H2BC4, CLIC4, RPS5, RPS27A, FADS1, RO60, ILF2, ANXA5, MT-CO2, PARP1, RPL7A, LRPPRC, AARS1, H2AC19,
ALDOA, NUP133, OGT, FTL, SYNE2, UHRF1, CDC6, SOD1, RPS4X, NUDT21, TOPBP1, PNISR, SMC3, TPR, RPS19, TMSB10, CHML, LRBA, SLC6A15, FEN1, TMA7, HNRNPA2B1, PFKP, EXO1, RPL10A,
PEX1, UBR5, SPAG9, STAG2, UQCRB, DARS2, CKB, UTRN, H2BC17, NCAPD3, RBBP7, RPL28, ADAMTS1, RPL13A, HLTF, XRCC2, COX6A1, RPSA, UBC, COX7C, YBX1, RBM25, FANCI, DHFR, H2BC12L,
CNOT1, EIF3F, H3C12, RPL26, BEX3, RPS8, AKAP9, PRDX2, MYH10, NID1, CA2, AHNAK, UQCR10, MSH6, RPS11, ZRANB2, HNRNPC, H2BC18, RPL15, FBN2, RPL29, RPL5, EIF6, XRCC5, H2AC6,
H3C1, AEN, MSH2, MID1, S100A9, RPL11, SNRPD3, ATP5IF1, SHMT2, TARDBP, H2BC15, CBS, PAIP2, RBBP4, LDHA, RPL22, ST13, HMGN3, EPRS1, RRM2, RPL41, MCM10, LTA4H, NASP, TFRC,
NAP1L1, EID1, MIA3, CCT8, IPO7, SLC19A1, SERINC3, TMEM123, WDR76, IARS2, H4C1, PPIG, SRSF5, CLTC, PTMA, EIF4A2, HELLS, SUPT16H, VCAN, SF3B1, RPS23, OGA, NBR1, RPL23, H2AC21,
DTL, SNRNP200, STK25, TTC3, HSD17B4, PRDX5, RPLP0, EIF3H, MCM5, ATP6V1A, RAB11A, KHDRBS1, RRM1, SCRN1, RPLP1, NT5DC2, PRKDC, ANP32A, H2BC7, H4C3, EEF1A1, TOP2B, VIM, RPS6, ATP5F1B,
IPO5, FBXO22, EEF1G, AHCY, OXA1L, RPL14, DDX17, RPS25, NOP53, HADHA, RPN2, ATF4, MYO19, BLM, PAICS, TCAF1, GART, H2AC20, ACAT1, SARS2, SYNE1, IMMT, MTHFD1, MCM3, RPL19,
SLBP, MCM7, EPB41, H2AC17, PHB2, ASNS, EEF2, H4C4, SLC16A1, PFDN5, PPIA, MDH1, FANCD2, PAXBP1, GNAS, H1-3, APP, RPL17, DEK, NEFL, ACTR2, H2AC13, CDK2, H1-4, RPS24,
H4C5, DDB1, NUP205, LUC7L3, UQCRH, WDHD1, DYNC2H1, RPL12, PFN1, H4C8, H2AC11, BNIP3L, PSIP1, SRP9, DCTN1, ATAD2, H2BC12, IQGAP1, H2AC4, HAUS6, YARS1, NIPSNAP1, EIF2S3, TPT1, RPRD1A,
NEMP1, SERF2, SRSF7, H2AC12, BCAT1, RPS2, THRAP3, HNRNPA1, DDX5, ASCC3, RACK1, CDCA7, RPS15A, NME4, NCAPG2, PNN, RPL30, DHX40, H2BC11, SMC1A, BTN3A3, LMAN1, BSG, RPL4, MT-CO1,
LDHB, AMOT, MYL6, EIF3D, H3C14, RPS28, ANXA6, HDAC1, TOMM20, CASP8AP2, KNTC1, DYNC1H1, LRP2, PYCR1, RHOA, CALM3, AKAP12, MYC, MXRA7, NME2, MARCKSL1, DDIT4, CCNG1, UROD, CDC45,
MCM6, MIB1, CANX, ACADM, H2AC18, EIF3L, PTPN13, IRS4, PPP2R5C, PCNA, PHGDH, H4C2, RPL3, GABARAP, H2BC26, FKBP8, ARL6IP5, H2BC13, ANKRD17, BOD1L1, H3C15, DSG2, EIF4B, RPL18A, ID2,
H1-2, GSTP1, SMARCA1, PHF3, RPL37, SEPTIN6, H2BC21, NUP210, ATP5MF, IMPDH2, CSDE1, CCDC14, PCDH9, PKM, SND1, ATP5MC2, BRCA1, DDX46, U2SURP, CBX5, STMN1, SLC25A3

Gene set: EZH2 SIRNA MCF7 HUMAN GSE76271 RNASEQ
Study: GSE76271
